Organism: Homo sapiens
Source: Harmonizome dataset CM4AI KOLF21J CRISPRi Gene Perturbation Atlas
Set type: gene perturbation
Association: gene-gene perturbation associations by differential expression of gene A following perturbation of gene B
Measurement: gene expression by RNA-seq

Increased expression (260):
TMIGD3, TSNAXIP1, KRT80, ANKRD55, ITGB3, KLK6, CHRNG, NHLRC4, REEP1, IRX5, SIRPB2, KLRF1, MAP1LC3C, NIPAL4, CCR3, THRSP, RTL9, MYF6, SLC36A2, KCNE2, EVI2A, EPO, SERPINA11, C17orf107, TXLNB,
GARIN1A, DEFB131B, USP26, SIX6, NKAPL, SLC5A7, ROBO4, SCGN, TMPRSS11F, AKR7L, FOLR1, LILRA4, FAM167A, PLEK, PDYN, SERPINA10, SPAM1, SIGLEC7, SIGLEC8, TLX3, MAGEB4, ASPA, SPINT3, SLC23A3, SERF1A,
UNC45B, OTUD6A, EPHX4, MUC5B, CCDC149, PPBP, FGL1, CD160, TCAF2, HORMAD1, RASSF10, IL5RA, OR10A4, ADTRP, AADACL4, PRICKLE4, CSNK2A2IP, VEGFD, DERPC, GBP3, ZNF726, HBG2, CAPN9, STMN4, KRT86,
PLCZ1, SLC2A5, CCN6, CCDC190, CIROZ, PRR20G, TBC1D3I, EXOC1L, FAM240A, LRRC8C-DT, C17orf113, AKAIN1, CIBAR2, H2BC3, RDH8, WNT16, PTP4A1, C3orf80, C5orf52, ARMS2, SLC16A5, PCDHA3, TMEM229A, IL36G, TAS2R5,
PIGZ, NR1I3, TFEC, MYL10, MOV10L1, PLEK2, FMR1NB, TARM1, GCFC2, CELA2A, LSP1, CREB3L3, BHLHA9, GPR75, SMIM5, TMPRSS15, KRT15, APOB, GAL3ST2, SHOX2, OR56A4, EDN1, OPRK1, GP5, PIH1D2,
FOSB, PTGDR, NUTM2B, CCNO, ATP6V0D2, CD8B, LRRC74A, CHRM4, POTEI, AMER3, AMER2, PSORS1C1, C11orf91, ADORA3, DLX5, PRSS33, GPR61, F13B, CA5A, SLC38A8, SERPINB5, KCNA7, TTC24, SPHKAP, SIGLEC11,
NT5DC4, DPRX, CRYBB2, SLC6A17, SPINK9, TRIM55, MZB1, EMP1, WNT7A, P2RX2, ZNF831, STEAP4, B3GNT8, TTLL8, NEU4, NEUROD2, CLEC14A, TMEM52B, MEIG1, ABCA4, SMCO3, OR6J1, KRT72, TGM4, LPO,
DNAH8, ICAM5, CD69, CELA1, TAS2R46, KCTD4, C8orf74, PANK4, SHOX, PKD1L2, DPYD, RAMP3, TOP1, HDHD5, DNAAF5, EPB41L4B, PPP1R15A, ARL14EP, EPM2AIP1, ATP23, LAMC2, RNF152, ALS2CL, TFAP4, IGSF9B,
RND3, TPPP2, CFAP53, FOS, FPR1, ZNF324B, SLC15A5, MYT1L, RAD9B, RAI2, TBX15, FOXD1, LCN15, SIK1, FRMD4B, FAM163B, BTN3A3, WFDC1, CD86, ASCL3, ARG1, PEPD, RNF149, APH1A, SARDH,
PALM, HERPUD1, SLC6A15, BCL10, HYAL1, RABIF, BAP1, PAN2, WNK2, LEPROTL1, SH3KBP1, PRTG, FKBP5, CAMKV, OSTC, NFKBIA, NEFH, RHPN2, PEX5L, TNIP2, CCNI, KMT2E, ZNF277, HSCB, BAIAP2L1,
MFSD2A, ADAM33, CYP26A1, GK, KIAA1671, ARHGAP8, CUTA, CENPS, USP31, ODAD3

Decreased expression (135):
- PDGFRL (platelet derived growth factor receptor like)
- ANKRD61 (ankyrin repeat domain 61)
- PCDH20 (protocadherin 20)
- BMP8B (bone morphogenetic protein 8b)
- NUP85 (nucleoporin 85)
- FNDC8 (fibronectin type III domain containing 8)
- CCL25 (C-C motif chemokine ligand 25)
- KCNK4 (potassium two pore domain channel subfamily K member 4)
- AWAT1 (acyl-CoA wax alcohol acyltransferase 1)
- GAB3 (GRB2 associated binding protein 3)
- F5 (coagulation factor V)
- RTBDN (retbindin)
- C9orf43 (chromosome 9 open reading frame 43)
- ZNF471 (zinc finger protein 471)
- MUSTN1 (musculoskeletal, embryonic nuclear protein 1)
- RAPSN (receptor associated protein of the synapse)
- ABCG4 (ATP binding cassette subfamily G member 4)
- TPST1 (tyrosylprotein sulfotransferase 1)
- SRL (sarcalumenin)
- SYCP2 (synaptonemal complex protein 2)
- FXYD2 (FXYD domain containing ion transport regulator 2)
- OTX1 (orthodenticle homeobox 1)
- CLDN9 (claudin 9)
- GAPDHS (glyceraldehyde-3-phosphate dehydrogenase, spermatogenic)
- CALCA (calcitonin related polypeptide alpha)
- LDB3 (LIM domain binding 3)
- PAGE4 (PAGE family member 4)
- GPAT3 (glycerol-3-phosphate acyltransferase 3)
- CD27 (CD27 molecule)
- AKR7A3 (aldo-keto reductase family 7 member A3)
- STYXL2 (serine/threonine/tyrosine interacting like 2)
- TAFA3 (TAFA chemokine like family member 3)
- COP1 (COP1 E3 ubiquitin ligase)
- MSMP (microseminoprotein, prostate associated)
- ANKRD53 (ankyrin repeat domain 53)
- PVALEF (parvalbumin like EF-hand containing)
- P2RX1 (purinergic receptor P2X 1)
- GSDMA (gasdermin A)
- PCDHGA7 (protocadherin gamma subfamily A, 7)
- TEX29 (testis expressed 29)
- CCDC74B (coiled-coil domain containing 74B)
- RBM34 (RNA binding motif protein 34)
- DTX3 (deltex E3 ubiquitin ligase 3)
- TMEM255B (transmembrane protein 255B)
- LRRC49 (leucine rich repeat containing 49)
- CHST15 (carbohydrate sulfotransferase 15)
- MSTO1 (misato mitochondrial distribution and morphology regulator 1)
- GCNT7 (glucosaminyl (N-acetyl) transferase family member 7)
- BCL3 (BCL3 transcription coactivator)
- ZNF439 (zinc finger protein 439)
- SNRNP48 (small nuclear ribonucleoprotein U11/U12 subunit 48)
- GEN1 (GEN1 structure-specific endonuclease)
- KCNG1 (potassium voltage-gated channel modifier subfamily G member 1)
- CA3 (carbonic anhydrase 3)
- TMSB15C (thymosin beta 15C)
- CLUL1 (clusterin like 1)
- RBM48 (RNA binding motif protein 48)
- TTPAL (alpha tocopherol transfer protein like)
- SLC10A1 (solute carrier family 10 member 1)
- ALX3 (ALX homeobox 3)
- SLC22A31 (solute carrier family 22 member 31)
- PAX5 (paired box 5)
- MRPS6 (mitochondrial ribosomal protein S6)
- BBS7 (Bardet-Biedl syndrome 7)
- DPF1 (double PHD fingers 1)
- AMBRA1 (autophagy and beclin 1 regulator 1)
- PDE4C (phosphodiesterase 4C)
- MRPL35 (mitochondrial ribosomal protein L35)
- ADM5 (adrenomedullin 5 (putative))
- NTM (neurotrimin)
- LIPT2-AS1 (LIPT2 antisense RNA 1)
- HCN2 (hyperpolarization activated cyclic nucleotide gated potassium and sodium channel 2)
- ACSL5 (acyl-CoA synthetase long chain family member 5)
- FAM24B (family with sequence similarity 24 member B)
- CDH9 (cadherin 9)
- DRC3 (dynein regulatory complex subunit 3)
- FGF8 (fibroblast growth factor 8)
- CAV2 (caveolin 2)
- EYA4 (EYA transcriptional coactivator and phosphatase 4)
- GFY (golgi associated olfactory signaling regulator)
- MEIS2 (Meis homeobox 2)
- NQO1 (NAD(P)H quinone dehydrogenase 1)
- FAM43A (family with sequence similarity 43 member A)
- CCDC141 (coiled-coil domain containing 141)
- LCNL1 (lipocalin like 1)
- MITF (melanocyte inducing transcription factor)
- PMS2 (PMS1 homolog 2, mismatch repair system component)
- MPPED2 (metallophosphoesterase domain containing 2)
- LCMT1 (leucine carboxyl methyltransferase 1)
- VAV3 (vav guanine nucleotide exchange factor 3)
- HILPDA (hypoxia inducible lipid droplet associated)
- SNX16 (sorting nexin 16)
- NATD1 (N-acetyltransferase domain containing 1)
- SLC5A10 (solute carrier family 5 member 10)
- SNX9 (sorting nexin 9)
- UACA (uveal autoantigen with coiled-coil domains and ankyrin repeats)
- SNX18 (sorting nexin 18)
- COPS7A (COP9 signalosome subunit 7A)
- PPP4R2 (protein phosphatase 4 regulatory subunit 2)
- SUPT5H (SPT5 homolog, DSIF elongation factor subunit)
- ITFG2 (integrin alpha FG-GAP repeat containing 2)
- TLK2 (tousled like kinase 2)
- EMC4 (ER membrane protein complex subunit 4)
- AGAP1 (ArfGAP with GTPase domain, ankyrin repeat and PH domain 1)
- COG3 (component of oligomeric golgi complex 3)
- OXCT2 (3-oxoacid CoA-transferase 2)
- NHLH1 (nescient helix-loop-helix 1)
- ATF7 (activating transcription factor 7)
- CEP68 (centrosomal protein 68)
- BAG1 (BAG cochaperone 1)
- TTC28 (tetratricopeptide repeat domain 28)
- GVQW3 (GVQW motif containing 3)
- UBE2A (ubiquitin conjugating enzyme E2 A)
- APOLTP (apolipoprotein lipid transfer particle homolog)
- RPA2 (replication protein A2)
- FAM133A (family with sequence similarity 133 member A)
- TMEM219 (transmembrane protein 219)
- CWC27 (CWC27 spliceosome associated cyclophilin)
- NRARP (NOTCH regulated ankyrin repeat protein)
- ZNF622 (zinc finger protein 622)
- UBE3C (ubiquitin protein ligase E3C)
- MANBAL (mannosidase beta like)
- KMT5A (lysine methyltransferase 5A)
- CTBS (chitobiase)
- PBRM1 (polybromo 1)
- CHURC1 (churchill domain containing 1)
- STT3B (STT3 oligosaccharyltransferase complex catalytic subunit B)
- ARL3 (ARF like GTPase 3)
- ZNF608 (zinc finger protein 608)
- PACS1 (phosphofurin acidic cluster sorting protein 1)
- ZNF331 (zinc finger protein 331)
- WDR1 (WD repeat domain 1)
- ZNF594 (zinc finger protein 594)
- CPN1 (carboxypeptidase N subunit 1)
- CDH3 (cadherin 3)

Gene list: ENGASE
endo-beta-N-acetylglucosaminidase. This gene encodes a cytosolic enzyme which catalyzes the hydrolysis of peptides and proteins with mannose modifications to produce free oligosaccharides. [provided by RefSeq, Feb 2012] (NCBI Entrez Gene Database, 64772)
